Set: BRD-K14711204_4-(4-hydroxy-2,6-dimethylheptan-4-yl)-N,N-diphenyl-1H-1,2,3-triazole-1-carboxamide_HT29_6.0_h_10.0_um
Species: Homo sapiens
Database: Harmonizome dataset LINCS L1000 CMAP Signatures of Differentially Expressed Genes for Small Molecules
Set type: small molecule perturbation
Association: gene-small molecule associations by differential expression of gene following small molecule perturbation
Measurement: gene expression by L1000 assay

Increased expression (29):
CORO1C, XBP1, DHCR7, FADS1, MAGEA3, HLA-DQA1, RBM47, FOSL1, HMGCR, IDI1, MMP7, CYP1B1, EGR1, SCD, SQLE, LTF, ME1, SLC16A1, HMGCS1, ABCC3, LDLR, MAGEA6, PHLDA2, INSIG1, FDPS,
HMOX1, PRPF4, MSMO1, CYP51A1

Decreased expression (10):
ARMCX2 ACKR3 ADD3 SULF1 LOX HP TXNIP ENPP1 H4C3 DACH1
